Organism: Homo sapiens
Source: Enrichr library Drug Perturbations from GEO
Set type: genes differentially expressed after treatment with a drug or compound
Resource: http://www.ncbi.nlm.nih.gov/geo/

Up-regulated or higher (244):
A2M, ADAR, ADD3, AKR1C1, AKR1C3, ALDH1A1, ANKRD27, ANXA1, ANXA2, AP2M1, APEX1, APOC1, ARL6IP1, ARL6IP5, ASH2L, B2M, BEX3, BLVRB, BMI1, BNIP3L, C6orf62, CA2, CASP6, CAT, CCNB1IP1,
CCNDBP1, CCNG1, CCNI, CDKN1B, CDYL, CHN1, CLEC1B, CNRIP1, COMMD3, COX7C, COXFA4, CREG1, CSDE1, CTSB, CTSL, CYP1B1, CYTOR, DCAF6, DECR1, DENND10P1, DYNC1I2, ECI2, ECM1, EEF1G, EIF2A,
EIF2AK1, EIF3E, EIF3H, EIF3L, EIF4A2, EIF4B, EPB41L4A-AS1, FAM117A, FAM8A1, GAS5, GBGT1, GDI2, GLRX, GNAS, GNG11, GTF2IP1, GYPC, H1-0, H3P6, H4C3, HADHB, HBA1, HBB, HBD, HBE1,
HDC, HERC2P9, HLA-A, HLA-B, HNRNPA1, HNRNPA1P10, HSD17B11, HSPB1, IFI16, IGBP1, IGFBP5, IL2RG, IRF2BP2, IRX1, ISCU, ITM2A, ITM2B, JARID2, KDELR1, KIT, KLF1, KLHDC2, KLRC1, LAPTM4A, LGALS1,
LINC01088, LOC81691, LTA4H, LXN, MALAT1, MBD4, MEIS2, MITF, MPP1, MT-CO1, MT-CO2, MT-ND2, MT-ND3, MT-ND4, MYB, MYL6, NCKAP1L, NCOA4, NDUFB5, NDUFB9, NDUFS2, NEAT1, NONO, NOP53, NORAD,
NSA2, NSMCE2, NUSAP1, OAT, OAZ1, OPHN1, OSBPL9, OXA1L, PAIP2, PAQR8, PDCD4, PFDN5, PIGP, PIP4K2A, PNRC1, PNRC2, PPP1CC, PRKAR2B, PSAP, PSMB4, PTPRO, PTTG1, PTTG1IP, QARS, RAB13,
RACK1, RANBP9, RASA1, RFX7, RHAG, RNF139, RNF146, RPL12, RPL13, RPL13A, RPL13AP6, RPL14, RPL15, RPL18AP3, RPL21, RPL23, RPL29, RPL3, RPL31, RPL32, RPL34, RPL36A, RPL39, RPL41, RPL5,
RPL7A, RPL9, RPLP0, RPLP0P6, RPLP2, RPS14P3, RPS15A, RPS2, RPS20, RPS21, RPS24, RPS27, RPS29, RPS4X, RPS7, RPS8, RPS9, RYBP, SAT1, SDCBP, SDHA, SEC11A, SEPHS2, SERINC1, SERPINB1,
SF3B1, SH3BGRL, SLC25A3, SLC25A37, SLC25A5, SLC25A6, SLC35E2B, SLC40A1, SNHG1, SNHG32, SNHG6, SNHG8, SOSTDC1, SOX4, SRP14, ST13, STAM, TATDN1, TKT, TMEM14C, TMEM59, TMSB10, TOMM7, TOP2B, TPSB2,
TRIB2, TSC22D1, TST, TUBA1A, TUBB2A, TUBB2B, TUBB3, UBC, UBE2E3, UFC1, UQCRB, VAT1, VIM, VPS28, WASHC5, XK, YPEL5, ZFAS1, ZFP36L2

Down-regulated or lower (356):
ABCE1, ABCF1, ACTB, ACTG1, ACTR3, AGPAT5, AHSA1, AK2, ALDOA, ALYREF, ARF4, ARPC1B, ATAD2, ATIC, ATP5MK, ATP5PF, ATP6V0B, BANF1, BCAT1, BNIP3, BOLA3, BYSL, BZW1, BZW2, C1QBP,
CACYBP, CAP1, CBX4, CCDC86, CCND3, CCNE2, CCT2, CCT3, CCT5, CCT6A, CCT7, CCT8, CD24, CD69, CDC123, CDK2AP1, CDK4, CENPW, CFAP20, CFL1, CHCHD2, CKS1B, CLEC11A, CLIC1, CMC2,
CMSS1, COX5A, CPA3, CSE1L, CTR9, CTSH, CXCL8, CYC1, CYCS, DCK, DCTPP1, DDIT4, DDX21, DDX39A, DEK, DHX15, DIAPH1, DKC1, DNAJA1, DNMT1, DPM1, DTL, DUT, DYNLL1, DYNLT1,
EBNA1BP2, EEF1E1, EGR1, EIF2S1, EIF3CL, EIF3K, EIF4A1, EIF4A3, EIF4EBP1, EIF4H, EIF5A, ELOC, EMP3, ENO1, ENOPH1, ERH, ETF1, FABP5, FAM162A, FAM216A, FAU, FBL, FCER1A, FEN1, FXYD5,
GARS1, GCSHP5, GGCT, GINS1, GJA1, GLO1, GMNN, GMPR, GNG5, GNL3, GPI, GPX1, GRPEL1, GTF3A, GTF3C6, GTPBP4, H2AZ1, HHEX, HIGD1A, HK1, HMGN1, HNRNPAB, HNRNPD, HNRNPR, HSP90AA1,
HSP90AB1, HSP90B1, HSPA1A, HSPA5, HSPA8, HSPA9, HSPD1, HSPE1, HSPH1, HYOU1, IARS1, ID1, ID2, IER2, IER3, IFRD2, IGFBP4, IL1B, IMPA1, IPO7, ITGA2B, JTB, JUND, KARS1, KAZN,
KPNB1, LAPTM4B, LAPTM5, LBR, LDHA, LDHB, LOC100505937, LSM7, LYL1, LYPLA1, MAD2L1, MAK16, MANF, MAPK6, MARCKSL1, MCM2, MCM3, MCM4, MCM6, MCM7, MEST, MIF, MIR1244-3, MRPL1, MRPL13,
MRPL14, MRPL15, MRPL18, MRPL3, MRPL36, MRTO4, MTDH, MTHFD1, MTHFD2, MYC, MYL12A, NAA50, NAE1, NARS1, NDUFA13, NDUFAB1, NDUFAF4, NDUFS6, NET1, NHP2, NIP7, NME1, NME1-NME2, NOL11, NOL7,
NOLC1, NOP10, NOP56, NOP58, NUCLEOLIN, ODC1, PA2G4, PAICS, PARK7, PBK, PCMT1, PCNA, PDIA6, PFDN2, PFN1, PGAM1, PGK1, PIM1, PKM, PNP, PNPT1, POLR2L, POMP, PPA1, PPIA,
PPIB, PPIF, PRDX1, PRDX4, PRELID1, PRG2, PRMT1, PSAT1, PSMA4, PSMB1, PSMD12, PSMD14, PSMD8, PSMG1, PTBP1, PTGES3, PTMA, PTP4A2, PUS7, RAB5IF, RAB8A, RAC2, RAN, RANBP1, RAP1B,
RPF2, RPL22L1, RPL36, RPL7L1, RPS26, RRM2, RRP1B, RRS1, RUVBL1, RUVBL2, S100A4, S100A6, SAMSN1, SEH1L, SERBP1, SET, SETP4, SLBP, SLC1A5, SLC20A1, SLC25A32, SLC2A14, SLC2A3, SLC39A4, SLC43A3,
SLIRP, SNHG16, SNRPB, SNRPD1, SNRPD2, SNRPD3, SNRPE, SNRPF, SNRPG, SPCS2P4, SPNS1, SRM, SRP9, SRSF1, SRSF2, SRSF7, SRSF9, SSB, SSR1, SSRP1, STIP1, STOM, STRA13, SYNCRIP, SYNGR2,
TAGLN2, TALDO1, TCP1, THAP12, TIMM10, TIMM17A, TIMP1, TIMP3, TLNRD1, TMA7, TMEM147, TMEM158, TMSB4X, TNFAIP8, TOMM40, TOMM5, TOMM6, TPI1, TPST2, TRA2B, TRIM28, TRMT112, TUBA1B, TUBA1C, TUBB,
TXN, TXNIP, TYMS, UBA2, UBE2M, UBE2N, UBE2S, UBE2T, UCHL3, UHRF1, UNG, UQCRFS1, UQCRH, USP1, UTP4, VASP, VDAC1, VEGFA, VRK1, WDR12, XPOT, YARS1, YBX1, YBX3, YRDC,
YWHAB, YWHAG, YWHAZ, ZMPSTE24, ZNF706, ZNG1A

Gene list: imatinib DB00619 human GSE24493 sample 2764
Study: GSE24493
